Organism: Homo sapiens
Source: Enrichr library LINCS L1000 Chem Pert
Set type: genes differentially expressed after treatment with a drug or compound
Resource: https://clue.io/

Up-regulated or higher (72):
OSR2 IFIT1 PAMR1 MICB BCL6 RFX5 APOL1 YME1L1 KLF5 ETV1 CYFIP2 PERP KAZN SH3BP5 TNFSF10 PSMB8 PSMB9 CEBPD HPGD TM7SF2 COL21A1 LITAF GRN IFIT3 ALDH7A1
HOXA5 IFI27 SYNE2 ALDH6A1 SCPEP1 SFN TXNIP IL6R C14orf132 IFRD2 TTC3 ITPR3 GNB5 CDKN1A ADD3 RNASET2 GCH1 AQP3 TRIM2 MYH10 PLEKHJ1 VGLL4 MOXD1 GUSB P4HTM
PDE4DIP CTSK PHGDH SULT1A1 RADX DDIT4 ALDH5A1 DHFR C2CD5 DHRS1 WARS1 EMP2 SEL1L3 CNPY3 NEBL PSPH CHAC1 DPP4 CDKN2C FBLN1 NR1H2 SKAP2

Down-regulated or lower (125):
- ACTC1 (actin alpha cardiac muscle 1)
- ACTR2 (actin related protein 2)
- ADAM12 (ADAM metallopeptidase domain 12)
- ALB (albumin)
- ANXA5 (annexin A5)
- ANXA6 (annexin A6)
- ARHGDIA (Rho GDP dissociation inhibitor alpha)
- ARHGDIB (Rho GDP dissociation inhibitor beta)
- AUTS2 (activator of transcription and developmental regulator AUTS2)
- AZGP1 (alpha-2-glycoprotein 1, zinc-binding)
- BASP1 (brain abundant membrane attached signal protein 1)
- BEX1 (brain expressed X-linked 1)
- BNIP3 (BCL2 interacting protein 3)
- CCN2 (cellular communication network factor 2)
- CCND2 (cyclin D2)
- CD24 (CD24 molecule)
- CDC42EP3 (CDC42 effector protein 3)
- CDV3 (CDV3 homolog)
- CHD7 (chromodomain helicase DNA binding protein 7)
- CKAP4 (cytoskeleton associated protein 4)
- CLU (clusterin)
- COL5A1 (collagen type V alpha 1 chain)
- COMP (cartilage oligomeric matrix protein)
- CRIM1 (cysteine rich transmembrane BMP regulator 1)
- CYTH1 (cytohesin 1)
- DACT1 (dishevelled binding antagonist of beta catenin 1)
- DLK1 (delta like non-canonical Notch ligand 1)
- DOCK10 (dedicator of cytokinesis 10)
- DUSP10 (dual specificity phosphatase 10)
- EDN1 (endothelin 1)
- EGLN3 (egl-9 family hypoxia inducible factor 3)
- EIF4G1 (eukaryotic translation initiation factor 4 gamma 1)
- ELK3 (ETS transcription factor ELK3)
- EMP1 (epithelial membrane protein 1)
- ENC1 (ectodermal-neural cortex 1)
- ENG (endoglin)
- EPHB2 (EPH receptor B2)
- ETS1 (ETS proto-oncogene 1, transcription factor)
- FABP4 (fatty acid binding protein 4)
- FGG (fibrinogen gamma chain)
- FHL1 (four and a half LIM domains 1)
- FOSL1 (FOS like 1, AP-1 transcription factor subunit)
- FPGS (folylpolyglutamate synthase)
- GADD45B (growth arrest and DNA damage inducible beta)
- GAL (galanin and GMAP prepropeptide)
- GATM (glycine amidinotransferase)
- GLIPR1 (GLI pathogenesis related 1)
- GRB10 (growth factor receptor bound protein 10)
- HMGCS1 (3-hydroxy-3-methylglutaryl-CoA synthase 1)
- HMGCS2 (3-hydroxy-3-methylglutaryl-CoA synthase 2)
- HOPX (HOP homeobox)
- HOXC6 (homeobox C6)
- HSPA8 (heat shock protein family A (Hsp70) member 8)
- IER3 (immediate early response 3)
- IGFBP3 (insulin like growth factor binding protein 3)
- IGFBP4 (insulin like growth factor binding protein 4)
- IGHM (immunoglobulin heavy constant mu)
- IGKV1-5 (immunoglobulin kappa variable 1-5)
- IL32 (interleukin 32)
- ITGA5 (integrin subunit alpha 5)
- JCHAIN (joining chain of multimeric IgA and IgM)
- JMJD6 (jumonji domain containing 6, arginine demethylase and lysine hydroxylase)
- KLF2 (KLF transcription factor 2)
- KLF7 (KLF transcription factor 7)
- KLK6 (kallikrein related peptidase 6)
- KPNA3 (karyopherin subunit alpha 3)
- KPNA4 (karyopherin subunit alpha 4)
- KRT23 (keratin 23)
- KRT6B (keratin 6B)
- LAPTM5 (lysosomal protein transmembrane 5)
- LOX (lysyl oxidase)
- MAGEA12 (MAGE family member A12)
- MAP7D1 (MAP7 domain containing 1)
- MARCKS (myristoylated alanine rich protein kinase C substrate)
- ME1 (malic enzyme 1)
- MEOX1 (mesenchyme homeobox 1)
- MIR22HG (MIR22 host gene)
- MS4A1 (membrane spanning 4-domains A1)
- MXRA7 (matrix remodeling associated 7)
- MYB (MYB proto-oncogene, transcription factor)
- MYC (MYC proto-oncogene, bHLH transcription factor)
- NCF2 (neutrophil cytosolic factor 2)
- NME1 (NME/NM23 nucleoside diphosphate kinase 1)
- NRIP1 (nuclear receptor interacting protein 1)
- NRN1 (neuritin 1)
- ODC1 (ornithine decarboxylase 1)
- ORM1 (orosomucoid 1)
- OXSR1 (oxidative stress responsive kinase 1)
- PAX5 (paired box 5)
- PCLAF (PCNA clamp associated factor)
- PDAP1 (PDGFA associated protein 1)
- PDGFC (platelet derived growth factor C)
- PEA15 (proliferation and apoptosis adaptor protein 15)
- PHLDA1 (pleckstrin homology like domain family A member 1)
- PIP (prolactin induced protein)
- PRSS23 (serine protease 23)
- RAB4A (RAB4A, member RAS oncogene family)
- RAD23B (RAD23 nucleotide excision repair protein B)
- RCAN1 (regulator of calcineurin 1)
- RHOB (ras homolog family member B)
- RRP12 (ribosomal RNA processing 12 homolog)
- SEC61G (SEC61 translocon subunit gamma)
- SEPTIN9 (septin 9)
- SERPINA3 (serpin family A member 3)
- SERPINE1 (serpin family E member 1)
- SMAD7 (SMAD family member 7)
- SMARCC1 (SWI/SNF related BAF chromatin remodeling complex subunit C1)
- SORL1 (sortilin related receptor 1)
- SUB1 (SUB1 regulator of transcription)
- TF (transferrin)
- TFF1 (trefoil factor 1)
- TFF3 (trefoil factor 3)
- THBS1 (thrombospondin 1)
- TIMP3 (TIMP metallopeptidase inhibitor 3)
- TLN1 (talin 1)
- TM4SF1 (transmembrane 4 L six family member 1)
- TNC (tenascin C)
- TOX3 (TOX high mobility group box family member 3)
- TPM1 (tropomyosin 1)
- TPM4 (tropomyosin 4)
- TSPAN5 (tetraspanin 5)
- TUBB4B (tubulin beta 4B class IVb)
- TYMS (thymidylate synthetase)
- XBP1 (X-box binding protein 1)
- ZYX (zyxin)

Set: LJP007 HA1E 24H-dasatinib-3.33
